# Down-regulated Genes In Cerebellum Of 10 Mon HD Q140 Mice Vs Q20 GSE78270

Organism: Mus musculus
Source: Enrichr library HDSigDB Mouse 2021
Set type: gene signatures collected for Huntington's disease research
Resource: https://www.hdinhd.org/

Genes (579):
A4galt, Aatk, Abcc12, Abcc4, Abcc8, Abi3, Ablim1, Adam11, Adam15, Adamts10, Adamts20, Adap1, Adat1, Adgre5, Adgrl1, Adgrl4, Adipor2, Agpat1, Agt, Aifm3, Airn, Ajm1, Alad, Alkbh6, Als2cl,
Amigo3, Ampd2, Ankrd13b, Ankrd34a, Anxa3, Ap1m1, Ap1s1, Apeh, Apoe, Appl2, Aqp6, Arhgef10, Arl3, Arpc4, Arsg, Aspa, Asphd1, Atf6b, Atp10a, Atp1b2, Atp1b3, B4galnt1, Banp, Baz1b, Bcat1,
Bcl2, Bcs1l, Bin1, Bmp1, Cables1, Cabp2, Camk1, Camkk2, Capns1, Card10, Carns1, Caskin2, Castor1, Cbln1, Ccdc141, Ccdc28b, Ccdc3, Ccdc63, Ccdc92, Ccm2l, Ccp110, Cd34, Cd38, Cd81, Cd93,
Cdc42ep1, Cdc42ep2, Cdc42se1, Cdk2ap1rt, Cdkn1a, Cers6, Cfap74, Cfdp1, Cgnl1, Chgb, Chkb, Chn2, Chrnb4, Cipc, Ciz1, Cldn11, Clic5, Clstn2, Cmtm5, Cnih1, Cnmd, Cnp, Cntfr, Cog1, Cox8a,
Coxfa4l2, Cpm, Crhr1, Cryab, Csrp1, Cst3, Cyb561d2, Cyp27a1, D2hgdh, Daam2, Dad1, Dalrd3, Dao, Dbndd2, Ddx41, Dennd4b, Desi1, Dgcr8, Dhrs11, Dhx16, Dimt1, Dio2, Diras1, Dis3l, Dmp1,
Dnhd1, Dock5, Dpp9, Dtymk, Dvl1, Dync2i2, Dynll1, E4f1, Echdc2, Ecm1, Edem2, Edf1, Eef1akmt1, Ehd2, Elovl1, Emc10, Endod1, Entr1, Epha2, Epn2, Erbb3, Ercc1, Ermn, Esam, Etnppl,
Eva1a, Eya2, Fa2h, Faap20, Fam110d, Fam174c, Fam193b, Fam20a, Fbf1, Fbxo2, Fbxw5, Fdxr, Fer1l5, Fez1, Fgd5, Fgf11, Fgfr1, Fgfr2, Flad1, Fnbp1, Frmd8, Frs3, Fsd1, Fth1, Fuz,
Fxr2, Fxyd1, Fxyd3, Gabrd, Gal3st1, Galnt9, Gamt, Gas1, Gatm, Gcnt1, Gemin7, Gipc1, Git1, Gja1, Gjb1, Gjb6, Gjc3, Glul, Gna12, Gng5, Golga7b, Gpc2, Gpr137, Gpr162, Gpr17,
Gprc5b, Gpt, Gpx1, Grb7, Grip2, Grk3, Grm4, Gtpbp2, Hapln2, Hapln4, Hdac10, Hes6, Hipk4, Hr, Hsd17b12, Hsd3b7, Hsf1, Hspa12b, Hspe1-rs1, Htra1, Htt, Igfbp5, Igsf11, Igsf21, Il1rap,
Il20rb, Il33, Ina, Inf2, Inpp5j, Insc, Iqcc, Irf3, Itgb5, Itgb7, Itpk1, Jaml, Jcad, Josd2, Jph4, Kcnc1, Kcng4, Kcnj9, Kcnk13, Kcnn2, Kcnq2, Kctd13, Kctd3, Khnyn, Kif13b,
Klc2, Klhl17, Klhl2, Klk6, Lamb3, Lamtor2, Lgi4, Limk2, Lims2, Lin7a, Litaf, Lman2l, Lrrc1, Lrrtm3, Ltbp3, Ly6g6e, Lypla2, Mal, Mall, Map3k12, Map3k20, Map4k2, Map7, Map7d1, Mapt,
Maz, Mbd6, Mbp, Mcf2l, Mdk, Mertk, Mettl17, Mettl23, Mfge8, Mfsd2a, Micall1, Mmp17, Mobp, Mpp3, Mrpl38, Mrpl53, Mrps25, Msantd1, Mslnl, Mt3, Mterf4, Mthfd2, Mthfsd, Muc6, Mus81,
Mvp, Mxra7, Mybpc3, Myh14, Myl9, Myrf, Naa60, Nab2, Nagpa, Nat9, Nbeal2, Nbl1, Ncln, Nde1, Ndrg1, Ndrg2, Ndufa7, Neat1, Neb, Neurl4, Neurod1, Nfatc2, Nkain4, Nlrc3, Nme1,
Nmnat2, Nmral1, Nos3, Nostrin, Notch4, Nphp4, Npy, Nr1h3, Nr6a1, Nrep, Nrn1, Ntsr2, Nubp1, Ogdhl, Olfm1, Osmr, P3h3, Pacs2, Padi2, Pafah1b3, Pappa, Paqr6, Paqr7, Pcbp4, Pcp2,
Pde8a, Pdlim2, Pdlim7, Pecam1, Pet100, Pex5l, Pglyrp1, Pgm5, Phka1, Phlda3, Phlpp1, Phtf1, Phyhd1, Pigq, Pik3c2b, Pip4k2a, Pitpnm2, Pkd2l1, Pla2g7, Plch2, Plekhb1, Plekhg1, Plekhg4, Plekhj1, Plekhm2,
Plekho1, Plin3, Plk5, Pllp, Plod3, Plp1, Plpp5, Pls1, Plvap, Plxnd1, Pmp22, Pnpla7, Podxl, Polb, Polr3e, Pop5, Porcn, Ppdpf, Ppp1r35, Ppp2r5b, Ppp6r1, Preb, Prkcz, Prodh, Prr18,
Prr5, Prrt1, Prss53, Prune2, Psd, Psmc4, Pstpip2, Ptpn22, Ptprs, Ptpru, Purg, Pvalb, Qdpr, Rab33a, Ramp2, Ramp3, Rapgef3, Rarg, Rasal1, Rasgrp3, Rasl11b, Rassf2, Rbfox3, Rbm17, Reep3,
Rexo4, Rflnb, Rfng, Rgl2, Rgl3, Rgs5, Rhog, Rin3, Rita1, Rmi2, Rmnd1, Rnf123, Rnf19b, Rorc, Rpl27a, Rpl28, Rtkn, S1pr1, Sac3d1, Samd1, Scn2b, Scnm1, Scrib, Sdc4, Sec14l5,
Selenon, Selenop, Sema7a, Senp3, Septin7, Septin8, Sez6l2, Sfswap, Sfxn5, Sh3gl1, Sik3, Sipa1, Sipa1l2, Ski, Slain1, Slc12a8, Slc16a11, Slc20a2, Slc25a25, Slc25a29, Slc25a34, Slc2a1, Slc2a8, Slc39a3, Slc48a1,
Slc6a9, Slco3a1, Smim3, Smox, Smtn, Snap25, Snrk, Sox10, Spacdr, Spag1, Sparc, Spice1, Srrm1, Srsf9, Ssna1, St3gal1, St3gal5, St6gal1, St8sia5, Stap2, Stard10, Stk11, Stk32a, Stmn1, Stmn2,
Strc, Stub1, Stx16, Susd5, Syde1, Syt12, Tagln2, Taldo1, Tars2, Tepsin, Tex2, Tgm2, Thap7, Thy1, Timp4, Tinagl1, Tlcd3a, Tmbim1, Tmeff1, Tmem109, Tmem132a, Tmem141, Tmem234, Tmem258, Tmem266,
Tmem52, Tmem63a, Tmem86b, Tnfaip6, Tnfsf12, Tnfsf13, Tns3, Tomm7, Tpd52l2, Tppp, Tppp3, Tpra1, Tprkb, Trim59, Trim62, Triobp, Trmt2a, Tspan18, Tspan2, Tspan9, Ttll3, Ttyh1, Tubb3, Tubb4a, Tubgcp6,
Twsg1, Tyms, Tyro3, Ubash3b, Ube2ql1, Ubqln4, Unc13a, Unc13d, Uqcc2, Uqcr11, Usp28, Usp54, Vipr2, Vsnl1, Vwa1, Vwa7, Wbp1, Wdr90, Wnt2b, Wscd2, Xk, Xkr6, Xpo1, Yipf3, Ypel3,
Zbtb16, Zbtb40, Zfat, Zgpat

Study: GSE78270
